# CRCGN014_HEPG2_3H:L02

Organism: Homo sapiens
Source: Harmonizome dataset Carcinogenome Chemical Perturbation Carcinogenicity Signatures
Set type: small molecule perturbation
Association: gene-small molecule perturbation associations by differential expression of gene following small molecule perturbation
Measurement: gene expression by L1000 assay

diphenhydramine 40.2 um perturbation at 3 h in HEPG2 (Carcinogenome)

Increased expression (42):
MAP7, NUDT9, PMM2, PNKP, MLLT11, MSRA, ABHD4, PAF1, JADE2, AMDHD2, CXCL2, KCNK1, CHN1, ERO1A, STXBP2, CYCS, NOSIP, CEBPD, USP6NL, RRS1, SFTPB, HYOU1, GPER1, KIF14, POLE2,
SLC2A10, HMGCR, DDX10, CSK, GPATCH8, LRP2, CHMP7, ENY2, TENT4A, PRR15L, TAF15, GATA2, CEMIP2, ZC3H3, ATP11B, ANO1, ZHX2

Decreased expression (35):
CCNB2 DHRS7 DNM1L IARS2 CASP7 PPP2R5E PCNA FAIM PSIP1 CD58 TLCD3A ZNF586 SPAG4 PECR BIRC5 GRWD1 ACAA1 AOPEP HMGCS1 TM9SF2 SUPV3L1 YARS2 AZGP1 SCCPDH MED31
REEP5 ABCB9 ADGRE5 CD207 CHD9NB STAT5A ETFB KATNB1 SLC29A3 HMOX1
